Organism: Homo sapiens
Source: Harmonizome dataset NIBR DRUG-seq U2OS MoA Box Gene Expression Profiles
Set type: drug perturbation
Association: gene-drug perturbation associations by differential expression of gene following drug perturbation
Measurement: gene expression by RNA-seq

Increased expression (1):
- RPL31 (ribosomal protein L31)

Gene set: AA-43-TW35_0.1uM
Dose=0.1uM, 5-Methylurapidil, alpha1A-Adrenoceptor Antagonists targeting ADRA1B (Novartis, 5640)
Link: https://pubchem.ncbi.nlm.nih.gov/compound/5640
